LJP007 A549 24H-BMS509744-10
Homo sapiens, Enrichr library LINCS L1000 Chem Pert

Set type: genes differentially expressed after treatment with a drug or compound
Resource: https://clue.io/

Up-regulated or higher (26):
- MSMO1 (methylsterol monooxygenase 1)
- BTG2 (BTG anti-proliferation factor 2)
- FOXO4 (forkhead box O4)
- DHCR7 (7-dehydrocholesterol reductase)
- PSMB8 (proteasome 20S subunit beta 8)
- INSIG1 (insulin induced gene 1)
- HMGCR (3-hydroxy-3-methylglutaryl-CoA reductase)
- FDFT1 (farnesyl-diphosphate farnesyltransferase 1)
- LGALS8 (galectin 8)
- CDKN1A (cyclin dependent kinase inhibitor 1A)
- RAP1GAP (RAP1 GTPase activating protein)
- IDH1 (isocitrate dehydrogenase (NADP(+)) 1)
- LDLR (low density lipoprotein receptor)
- TRAPPC6A (trafficking protein particle complex subunit 6A)
- VAT1 (vesicle amine transport 1)
- LSS (lanosterol synthase)
- AMIGO2 (adhesion molecule with Ig like domain 2)
- TPP1 (tripeptidyl peptidase 1)
- LDOC1 (LDOC1 regulator of NFKB signaling)
- SLC2A6 (solute carrier family 2 member 6)
- OPTN (optineurin)
- PBXIP1 (PBX homeobox interacting protein 1)
- CARD10 (caspase recruitment domain family member 10)
- ORAI3 (ORAI calcium release-activated calcium modulator 3)
- SPATA20 (spermatogenesis associated 20)
- SQLE (squalene epoxidase)

Down-regulated or lower (26):
CCNF, CXCL1, RPL39L, FKBP14, CENPU, PHGDH, CENPA, NCAPG, LMNB1, EIF5, CLC, COL1A1, MCM10, COL5A1, FKBP11, ADAM12, COL15A1, TNC, DTL, KIF20A, BIRC5, MKI67, TACC3, CXCL8, MCM4,
ATAD2
